Organism: Homo sapiens
Source: Enrichr library LINCS L1000 Chem Pert
Set type: genes differentially expressed after treatment with a drug or compound
Resource: https://clue.io/

Up-regulated or higher (71):
CEBPZ, SLC29A1, TBC1D1, DKK3, KRTAP9-9, MT1G, JAG2, PLSCR2, OR1D2, CAD, RPAP1, PHC1, WNT7A, UBR7, ACD, TXNRD1, KERA, PPIA, PRPF18, CSK, CYCS, SIGLEC8, WASF3, NCR3, XK,
PKLR, KDM4B, INPP5B, GPLD1, OGFRL1, IFI44, HTR5A, ZNF148, NSUN6, HAVCR1, MTMR7, SOX11, REEP5, CRTAP, NRTN, FKBP1A, ALOX5AP, PPP1R14B, WSB2, RELB, IGHM, MAP2K2, LEPR, IQSEC3, DYNC1LI2,
PLIN3, FERMT2, TCP11L1, CTNNAL1, CTAG2, GOLT1B, WASHC3, NBR1, KRT19P2, DTNA, IL16, TAPBPL, TJAP1, ADRA1A, ARSD, JPT2, CYP1A2, USP7, MEIS3P1, IL17RC, ATP5F1D

Down-regulated or lower (54):
- APOC4 (apolipoprotein C4)
- CALM1 (calmodulin 1)
- ERG (ETS transcription factor ERG)
- CLN8 (CLN8 transmembrane ER and ERGIC protein)
- CCDC40 (coiled-coil domain 40 molecular ruler complex subunit)
- ADCY2 (adenylate cyclase 2)
- EGOT (eosinophil granule ontogeny transcript)
- GNAI2 (G protein subunit alpha i2)
- RSU1 (Ras suppressor protein 1)
- PPP2R3C (protein phosphatase 2 regulatory subunit B''gamma)
- CENPM (centromere protein M)
- CPNE6 (copine 6)
- CHRNA5 (cholinergic receptor nicotinic alpha 5 subunit)
- ARF5 (ARF GTPase 5)
- FAXDC2 (fatty acid hydroxylase domain containing 2)
- CD68 (CD68 molecule)
- ASMT (acetylserotonin O-methyltransferase)
- DHRS2 (dehydrogenase/reductase 2)
- ATP6V0A2 (ATPase H+ transporting V0 subunit a2)
- FLOT1 (flotillin 1)
- DOCK5 (dedicator of cytokinesis 5)
- CHKA (choline kinase alpha)
- EHD1 (EH domain containing 1)
- CCDC33 (coiled-coil domain containing 33)
- ARTN (artemin)
- CYP17A1 (cytochrome P450 family 17 subfamily A member 1)
- GREM2 (gremlin 2, DAN family BMP antagonist)
- CPLANE1 (ciliogenesis and planar polarity effector complex subunit 1)
- BCAT1 (branched chain amino acid transaminase 1)
- CYP1A1 (cytochrome P450 family 1 subfamily A member 1)
- CREB1 (cAMP responsive element binding protein 1)
- CD47 (CD47 molecule)
- CIB2 (calcium and integrin binding family member 2)
- BBX (BBX high mobility group box domain containing)
- CAPRIN2 (caprin family member 2)
- EIF1AX (eukaryotic translation initiation factor 1A X-linked)
- PUM2 (pumilio RNA binding family member 2)
- RAB27A (RAB27A, member RAS oncogene family)
- BRCA2 (BRCA2 DNA repair associated)
- CNTNAP1 (contactin associated protein 1)
- TRAPPC13 (trafficking protein particle complex subunit 13)
- GOLPH3L (golgi phosphoprotein 3 like)
- ZNF821 (zinc finger protein 821)
- DOK4 (docking protein 4)
- GNPDA1 (glucosamine-6-phosphate deaminase 1)
- BAX (BCL2 associated X, apoptosis regulator)
- ASGR2 (asialoglycoprotein receptor 2)
- GOLGB1 (golgin B1)
- BABAM2 (BRISC and BRCA1 A complex member 2)
- HACD3 (3-hydroxyacyl-CoA dehydratase 3)
- ASMTL-AS1 (ASMTL antisense RNA 1)
- CCL5 (C-C motif chemokine ligand 5)
- DCPS (decapping enzyme, scavenger)
- BIN1 (bridging integrator 1)

Set: CPC017 ASC 24H-hemado-10.0
